TNFa
Mus musculus, PROGENy, top 500 responsive genes

Method: consensus signature learned from many pathway perturbation experiments; genes are ordered by significance

Genes that rise when the pathway is active (370):
- Tnfaip3: weight 35.40
- Icam1: weight 22.04
- Efna1: weight 18.63
- Nfkbie: weight 10.36
- Relb: weight 9.26
- Csf2: weight 8.36
- Ifnar2 (interferon (alpha and beta) receptor 2): weight 7.58
- Ltb: weight 4.83
- Nfkbia: weight 12.57
- Bcl2a1a: weight 17.23
- Inhba: weight 15.56
- Serpina3f: weight 11.41
- Serpina3m: weight 11.41
- Serpina3c: weight 11.41
- Plau: weight 11.49
- Ccl20: weight 38.39
- Slc2a6: weight 10.25
- Mrgpra4: weight 10.79
- Mrgprx1: weight 10.79
- Mrgpra6: weight 10.79
- Mrgprx2: weight 10.79
- Ninj1: weight 8.56
- Tcim: weight 8.47
- Bid: weight 5.60
- Csf3 (colony stimulating factor 3 (granulocyte)): weight 6.34
- Nfkb1: weight 9.35
- Dram1: weight 10.76
- Ppp4r4 (protein phosphatase 4, regulatory subunit 4): weight 3.33
- Cd83: weight 11.00
- Ikbke: weight 3.77
- Cldn1: weight 9.09
- C1qtnf1: weight 5.76
- Irf1: weight 15.65
- Nkx3-1: weight 2.87
- Trim47: weight 5.24
- Cxcl5: weight 10.52
- Mmp12: weight 6.48
- Bmp2: weight 8.58
- Cfb: weight 7.43
- Ccl12: weight 19.85
- Ticam1: weight 3.46
- Cthrc1: weight 9.46
- Il6 (interleukin 6): weight 19.70
- Nfkb2: weight 5.00
- Sod2: weight 13.62
- Mmp9: weight 12.59
- Rhcg: weight 3.10
- Tifa: weight 6.05
- Mmp10 (matrix metallopeptidase 10): weight 8.35
- B4galt1: weight 2.75
- Dtx2: weight 2.93
- Tnip2: weight 3.39
- Ptx3: weight 21.50
- Cyld: weight 2.88
- Edn1 (endothelin 1): weight 7.59
- Ripk2: weight 5.57
- Sdc4: weight 8.12
- Usp43: weight 3.45
- Rnd1: weight 4.68
- Bdkrb1: weight 4.92
- Birc2: weight 4.67
- Ctss (cathepsin S): weight 6.40
- Mmp13: weight 7.11
- Ets1: weight 4.59
- Apba3: weight 2.18
- Tymp: weight 4.02
- Necap2 (NECAP endocytosis associated 2): weight 2.73
- Ankle2: weight 2.37
- Traf1: weight 9.40
- Sqor: weight 5.96
- Ube2z: weight 2.25
- Cxcl2: weight 20.43
- Cxcl1: weight 20.43
- Cflar: weight 3.73
- Srgn: weight 3.95
- Gpr176: weight 3.01
- C3: weight 9.90
- Tnfaip1 (tumor necrosis factor, alpha-induced protein 1 (endothelial)): weight 2.78
- Slc41a2: weight 5.36
- Il1rn: weight 4.75
- Akr1b1: weight 6.60
- Gsap: weight 4.87
- Uxs1: weight 4.23
- Rhbdl2: weight 3.68
- Nfkbib: weight 2.09
- Il15 (interleukin 15): weight 5.51
- Stat5a: weight 3.63
- Sqstm1: weight 3.65
- Irak2: weight 4.61
- Ifngr1: weight 4.15
- Cd82: weight 4.53
- Olr1: weight 7.47
- Susd6: weight 5.82
- Slc12a7 (solute carrier family 12, member 7): weight 4.07
- Bmal2: weight 3.76
- Bpgm (2,3-bisphosphoglycerate mutase): weight 5.52
- Map3k8 (mitogen-activated protein kinase kinase kinase 8): weight 6.43
- Tnf: weight 15.32
- Ehd1: weight 4.98
- Vnn1: weight 3.40
- Cant1: weight 2.71
- Irgq (immunity-related GTPase family, Q): weight 1.62
- Il1r2: weight 5.66
- Tnc: weight 3.78
- Ankrd33b: weight 4.41
- Msc: weight 5.13
- Il13ra2: weight 5.09
- Panx1: weight 3.60
- Kynu: weight 5.50
- Tpst1: weight 3.29
- Gch1: weight 11.30
- Junb (jun B proto-oncogene, AP-1 transcription factor subunit): weight 6.83
- Tap1: weight 7.70
- Parp12: weight 5.81
- Pla2g4c: weight 2.35
- Gata6: weight 2.86
- Stap2: weight 2.94
- Tnfrsf9: weight 5.17
- Lif: weight 8.16
- Icosl: weight 2.25
- N4bp1 (NEDD4 binding protein 1): weight 2.60
- Csf1 (colony stimulating factor 1 (macrophage)): weight 3.52
- Efnb1: weight 1.63
- Slc25a37: weight 2.58
- Fgf5: weight 3.06
- Slc8b1 (solute carrier family 8 (sodium/lithium/calcium exchanger), member B1): weight 1.57
- Chst2: weight 3.00
- Slc28a3: weight 1.89
- Nipal4: weight 3.05
- Ampd3: weight 5.15
- Tmem51: weight 3.28
- Noct: weight 3.93
- Layn: weight 1.67
- Cd70: weight 2.76
- Selenom: weight 5.87
- Traf3: weight 2.59
- Kmo: weight 3.40
- Rcan1 (regulator of calcineurin 1): weight 3.25
- B2m: weight 2.62
- Syngr3: weight 3.55
- Slc31a2: weight 3.77
- Tnfrsf11b: weight 6.55
- Slc7a2: weight 2.93
- Erap1: weight 1.96
- Cebpd (CCAAT/enhancer binding protein delta): weight 4.64
- Il6st: weight 2.48
- S100a3: weight 3.68
- Elovl7: weight 7.23
- Coxfa4l3: weight 20.27
- Tmem52b: weight 2.37
- Rnf207: weight 0.90
- Il1b: weight 16.60
- Tmem132a: weight 1.33
- Il7r (interleukin 7 receptor): weight 7.10
- Dapp1 (dual adaptor for phosphotyrosine and 3-phosphoinositides 1): weight 2.47
- Tnfaip6: weight 16.23
- Chmp4b: weight 1.96
- Btn2a2 (butyrophilin, subfamily 2, member A2): weight 1.45
- Irf2: weight 3.53
- Cntnap1: weight 2.93
- Prdm1: weight 3.78
- Irak3: weight 1.66
- Il1a: weight 5.71
- Myo10: weight 2.89
- Rfx5: weight 2.62
- Ripor1: weight 1.44
- Ppard: weight 1.67
- Ptgfr: weight 2.22
- Optn: weight 4.17
- Gpr68: weight 1.74
- Clic4: weight 3.42
- Nfkbiz: weight 11.35
- Col27a1: weight 1.76
- Sdcbp: weight 2.75
- Nod2: weight 2.27
- Mast4: weight 2.13
- Mreg: weight 3.03
- Fut2: weight 1.35
- Psme1: weight 3.80
- Bdkrb2: weight 2.26
- Myocd (myocardin): weight 3.21
- Pdcd5: weight 2.23
- Gorab: weight 2.82
- Styk1: weight 1.93
- Lhfpl6: weight 2.23
- Ppp1r15a: weight 5.68
- Rhbdf2: weight 2.81
- Rbms1: weight 2.31
- Ccdc9b: weight 2.98
- Rela: weight 1.58
- Traf2: weight 1.37
- Zxdb (zinc finger, X-linked, duplicated B): weight 2.09
- Il18r1: weight 2.91
- Rnf19b: weight 5.25
- Snapc4: weight 1.22
- Serpinb8: weight 2.49
- Plaur: weight 4.87
- B3gnt5: weight 2.70
- Six5: weight 1.02
- Fads3: weight 3.25
- Nfe2l3: weight 3.45
- Pglyrp4: weight 1.31
- Fkbp2: weight 1.60
- Ctsc: weight 3.20
- Slc9a8: weight 1.86
- Lamb3: weight 4.67
- Hint3: weight 2.68
- Lgalsl: weight 2.72
- Rnd3: weight 4.74
- Wnt5a: weight 3.40
- Tagln2: weight 3.19
- Ptafr: weight 2.38
- Gbp2: weight 6.58
- Itgav: weight 3.23
- Tnfrsf10b: weight 2.50
- Pim3: weight 5.00
- Stard5 (StAR related lipid transfer domain containing 5): weight 2.78
- Lactb: weight 2.92
- Wwc1: weight 1.77
- Clip2: weight 2.67
- H2-Q10: weight 5.55
- H2-D1 (histocompatibility 2, D region locus 1): weight 5.55
- H2-Q7: weight 5.55
- Hbegf (heparin-binding EGF-like growth factor): weight 3.96
- Ncoa7: weight 2.45
- Zc3h12c: weight 3.09
- Slco3a1: weight 2.40
- Maff: weight 6.74
- Meox1 (mesenchyme homeobox 1): weight 1.81
- Rab24: weight 2.44
- Pou5f1: weight 0.99
- Nrcam: weight 2.11
- Sbno2: weight 1.58
- Ifih1: weight 4.55
- Zbtb46 (zinc finger and BTB domain containing 46): weight 1.04
- Hrh1: weight 2.32
- Tapbpl: weight 2.58
- Six6: weight 0.80
- Ppp1r18: weight 2.80
- Ano9: weight 2.35
- Emp3: weight 4.07
- Rab32: weight 2.08
- Vps37c: weight 0.98
- Ass1: weight 5.99
- Eva1b: weight 0.98
- Serpinb2: weight 8.39
- Vegfc: weight 3.86
- Steap4: weight 3.17
- Tlnrd1: weight 2.37
- Ifnar1: weight 1.48
- Slc39a14: weight 2.10
- Gna15: weight 1.85
- Dner: weight 4.52
- Adprh: weight 1.18
- Pdcd1lg2: weight 2.68
- Cdyl: weight 1.37
- Fgd6: weight 1.68
- Tslp (thymic stromal lymphopoietin): weight 3.23
- Pgm3 (phosphoglucomutase 3): weight 1.91
- Pdzk1ip1: weight 3.51
- Sgpp2 (sphingosine-1-phosphate phosphatase 2): weight 5.23
- Cdv3: weight 1.91
- S100a9: weight 3.06
- Kdm6b: weight 3.10
- Msantd3 (Myb/SANT-like DNA-binding domain containing 3): weight 2.65
- Fmnl3: weight 2.64
- Alox5ap: weight 2.85
- Dnajb9: weight 2.61
- Dusp3: weight 1.78
- Ilk: weight 1.85
- Elf3: weight 3.37
- Hivep2: weight 2.67
- Abca5: weight 2.09
- Plekhf1: weight 1.87
- Cxcl10: weight 20.47
- Il20: weight 1.72
- Il15ra: weight 3.93
- Spidr (scaffolding protein involved in DNA repair): weight 1.14
- Hdgf: weight 1.95
- G0s2: weight 7.51
- Psmb10: weight 3.97
- Traf4 (TNF receptor associated factor 4): weight 1.62
- Cstb: weight 1.67
- Selenok (selenoprotein K): weight 1.75
- Lbp: weight 3.91
- Cxcl16: weight 3.15
- Flt3l: weight 1.52
- Cdc42ep2: weight 1.99
- Pglyrp2: weight 0.96
- Rigi (RNA sensor RIG-I): weight 5.51
- Slc11a2 (solute carrier family 11 (proton-coupled divalent metal ion transporters), member 2): weight 1.78
- Pcdh12: weight 0.77
- Etv6: weight 1.74
- Fez1: weight 1.90
- Ern1: weight 2.02
- Gsto1: weight 2.17
- Cd34: weight 0.80
- Nuak2: weight 10.31
- Entpd7: weight 1.94
- Ccdc102a: weight 1.44
- Taf13: weight 2.14
- Lyn: weight 2.74
- Smurf2: weight 2.84
- Psmb8: weight 3.37
- Gjd3 (gap junction protein, delta 3): weight 0.71
- Actl7b: weight 0.79
- Map2k2: weight 1.15
- Nrp2: weight 1.65
- Clec2h: weight 1.61
- Clec2d: weight 1.61
- Slc34a2: weight 1.30
- Zbtb17: weight 0.85
- Pid1: weight 1.38
- Il4ra: weight 2.87
- Arhgef40: weight 1.30
- Itga5: weight 3.75
- Edf1: weight 1.46
- Atp2b1: weight 3.25
- Eva1a: weight 2.74
- Rhog: weight 1.68
- Trip10 (thyroid hormone receptor interactor 10): weight 2.42
- Pdlim4: weight 1.63
- Vxn: weight 1.25
- Tap2: weight 1.96
- Lsr: weight 2.00
- Klf7 (Kruppel-like transcription factor 7 (ubiquitous)): weight 2.52
- Slc52a3: weight 0.84
- Cyba: weight 1.25
- Smad3: weight 2.10
- Tmprss11d: weight 0.80
- Tpra1: weight 1.62
- Fkbp1a: weight 1.64
- Mfhas1: weight 2.24
- Tmem106a: weight 1.41
- Diablo: weight 0.94
- Cdc42ep4: weight 1.65
- Mydgf: weight 1.56
- Patl1: weight 1.56
- Zfhx2: weight 0.65
- Lypd6 (LY6/PLAUR domain containing 6): weight 1.33
- Nnmt: weight 2.72
- Ppif: weight 3.42
- Casp7 (caspase 7): weight 2.39
- Notch4: weight 0.70
- Ier3 (immediate early response 3): weight 8.18
- Samd4: weight 1.96
- Socs1: weight 2.05
- Tfe3: weight 1.15
- Abtb2: weight 1.63
- Ccnl1: weight 1.85
- Tbc1d10a: weight 1.26
- Stard10: weight 1.66
- Nxt2: weight 1.50
- Ntn1: weight 0.80
- Cdc42ep5: weight 2.60
- Zfp710: weight 0.68
- Rap2c: weight 1.86
- Smpd2: weight 1.22
- Ackr3: weight 2.44
- Dnajb6: weight 2.30
- Cyp27b1: weight 2.51
- Tubb2b: weight 3.89
- Tubb2a: weight 3.89
- Chst15: weight 1.66
- Arhgef3: weight 3.27
- Psd4: weight 1.05
- Rap1b: weight 1.69
- Sec24a: weight 1.98
- Insrr: weight 0.72
- Il23a: weight 1.08

Genes that fall when the pathway is active (130):
- Nr2f2 (nuclear receptor subfamily 2, group F, member 2): weight -3.39
- Bmp4 (bone morphogenetic protein 4): weight -3.65
- Isl1 (ISL1 transcription factor, LIM/homeodomain): weight -2.47
- Polg2 (polymerase (DNA directed), gamma 2, accessory subunit): weight -2.29
- Cavin2 (caveolae associated 2): weight -3.01
- Prag1 (PEAK1 related kinase activating pseudokinase 1): weight -4.85
- Ccdc8 (coiled-coil domain containing 8): weight -1.34
- Thap11 (THAP domain containing 11): weight -2.04
- Prickle1 (prickle planar cell polarity protein 1): weight -2.89
- Pnma8a (PNMA family member 8A): weight -2.36
- Zhx3 (zinc fingers and homeoboxes 3): weight -1.23
- Pla2g12a (phospholipase A2, group XIIA): weight -2.15
- Ccdc51 (coiled-coil domain containing 51): weight -2.31
- Mterf2 (mitochondrial transcription termination factor 2): weight -2.42
- Rhobtb2 (Rho-related BTB domain containing 2): weight -1.55
- Itm2a (integral membrane protein 2A): weight -2.22
- Pak6 (p21 (RAC1) activated kinase 6): weight -1.95
- Luc7l3 (LUC7-like 3 (S. cerevisiae)): weight -1.49
- Adamtsl4 (ADAMTS-like 4): weight -1.54
- Avpi1 (arginine vasopressin-induced 1): weight -2.98
- Cebpa (CCAAT/enhancer binding protein alpha): weight -3.05
- Tex2 (testis expressed gene 2): weight -2.33
- Jade1 (jade family PHD finger 1): weight -2.56
- Capns2 (calpain, small subunit 2): weight -1.59
- Cdkn2c (cyclin dependent kinase inhibitor 2C): weight -3.23
- Fat2 (FAT atypical cadherin 2): weight -1.86
- Ppp2r5a (protein phosphatase 2, regulatory subunit B', alpha): weight -1.26
- Pank1 (pantothenate kinase 1): weight -3.59
- Ctnnbip1 (catenin beta interacting protein 1): weight -1.68
- Afg3l2 (AFG3-like AAA ATPase 2): weight -1.07
- Fbxo17 (F-box protein 17): weight -1.66
- L3mbtl3 (L3MBTL3 histone methyl-lysine binding protein): weight -2.13
- Ptcd3 (pentatricopeptide repeat domain 3): weight -1.45
- Dbt (dihydrolipoamide branched chain transacylase E2): weight -1.41
- B4gat1 (beta-1,4-glucuronyltransferase 1): weight -1.46
- Pex19 (peroxisomal biogenesis factor 19): weight -1.31
- Aldh3a2 (aldehyde dehydrogenase family 3, subfamily A2): weight -2.17
- Asic1 (acid-sensing ion channel 1): weight -1.32
- Gnai1 (G protein subunit alpha i1): weight -2.12
- Dis3l (DIS3 like exosome 3'-5' exoribonuclease): weight -2.58
- Pecr (peroxisomal trans-2-enoyl-CoA reductase): weight -1.43
- Ints8 (integrator complex subunit 8): weight -1.61
- Scp2 (sterol carrier protein 2, liver): weight -2.20
- Sox12 (SRY (sex determining region Y)-box 12): weight -1.38
- Nfia (nuclear factor I/A): weight -1.68
- Abhd10 (abhydrolase domain containing 10): weight -2.18
- Upk1b (uroplakin 1B): weight -1.21
- Ndufb5 (NADH:ubiquinone oxidoreductase subunit B5): weight -1.57
- Bag4 (BCL2-associated athanogene 4): weight -1.53
- Ormdl1 (ORM1-like 1 (S. cerevisiae)): weight -1.52
- Hadh (hydroxyacyl-Coenzyme A dehydrogenase): weight -1.98
- Foxq1 (forkhead box Q1): weight -4.01
- Tomm20 (translocase of outer mitochondrial membrane 20): weight -1.59
- Fan1 (FANCD2/FANCI-associated nuclease 1): weight -0.89
- Ssx2ip (SSX family member 2 interacting protein): weight -1.81
- Zhx1 (zinc fingers and homeoboxes 1): weight -2.25
- Ptpn4 (protein tyrosine phosphatase, non-receptor type 4): weight -1.28
- Txndc16 (thioredoxin domain containing 16): weight -2.64
- Gpd1l (glycerol-3-phosphate dehydrogenase 1-like): weight -3.44
- Fbxo9 (F-box protein 9): weight -1.23
- Ndufc1 (NADH:ubiquinone oxidoreductase subunit C1): weight -1.15
- Cidea (cell death-inducing DNA fragmentation factor, alpha subunit-like effector A): weight -1.26
- Plekhh1 (pleckstrin homology, MyTH4 and FERM domain containing H1): weight -2.01
- Btbd3 (BTB domain containing 3): weight -2.03
- Xpa (xeroderma pigmentosum, complementation group A): weight -1.61
- Ankmy2 (ankyrin repeat and MYND domain containing 2): weight -1.98
- Thyn1 (thymocyte nuclear protein 1): weight -1.96
- Pomgnt2 (protein O-linked mannose beta 1,4-N-acetylglucosaminyltransferase 2): weight -1.49
- Fgf9 (fibroblast growth factor 9): weight -1.56
- Rnf8 (ring finger protein 8): weight -0.71
- Hltf (helicase-like transcription factor): weight -2.42
- Aldh4a1 (aldehyde dehydrogenase 4 family, member A1): weight -1.53
- Naa16 (N(alpha)-acetyltransferase 16, NatA auxiliary subunit): weight -1.22
- Sdhaf1 (succinate dehydrogenase complex assembly factor 1): weight -1.26
- Slc25a38 (solute carrier family 25, member 38): weight -1.38
- Anp32a (acidic nuclear phosphoprotein 32 family member A): weight -1.90
- Etfb (electron transferring flavoprotein, beta polypeptide): weight -1.37
- Fzd3 (frizzled class receptor 3): weight -1.76
- Rpl22 (ribosomal protein L22): weight -1.05
- Wasf3 (WASP family, member 3): weight -1.57
- Glul (glutamate-ammonia ligase): weight -3.18
- Zfp750 (zinc finger protein 750): weight -2.34
- Col11a1 (collagen, type XI, alpha 1): weight -1.59
- Sv2a (synaptic vesicle glycoprotein 2a): weight -1.60
- Ankrd17 (ankyrin repeat domain 17): weight -1.24
- Ints13 (integrator complex subunit 13): weight -2.01
- Acacb (acetyl-Coenzyme A carboxylase beta): weight -1.36
- Malsu1 (mitochondrial assembly of ribosomal large subunit 1): weight -1.34
- Scai (suppressor of cancer cell invasion): weight -1.43
- Cmtm8 (CKLF-like MARVEL transmembrane domain containing 8): weight -1.70
- Adgrl1 (adhesion G protein-coupled receptor L1): weight -1.19
- Slitrk6 (SLIT and NTRK-like family, member 6): weight -4.55
- Rdh13 (retinol dehydrogenase 13 (all-trans and 9-cis)): weight -1.11
- Cand1 (cullin associated and neddylation disassociated 1): weight -0.92
- Slc35a1 (solute carrier family 35 (CMP-sialic acid transporter), member 1): weight -1.94
- Eci3 (enoyl-Coenzyme A delta isomerase 3): weight -1.63
- Eci2 (enoyl-Coenzyme A delta isomerase 2): weight -1.63
- Echdc2 (enoyl Coenzyme A hydratase domain containing 2): weight -1.36
- Dph5 (diphthamide biosynthesis 5): weight -1.63
- Gpalpp1 (GPALPP motifs containing 1): weight -1.28
- St13 (suppression of tumorigenicity 13): weight -1.50
- Imp3 (IMP3, U3 small nucleolar ribonucleoprotein): weight -2.01
- Mblac2 (metallo-beta-lactamase domain containing 2): weight -1.83
- Hsf2 (heat shock factor 2): weight -1.37
- Epha4 (Eph receptor A4): weight -2.20
- Osgepl1 (O-sialoglycoprotein endopeptidase-like 1): weight -2.04
- Fat4 (FAT atypical cadherin 4): weight -2.37
- Mccc1 (methylcrotonoyl-Coenzyme A carboxylase 1 (alpha)): weight -1.67
- Pwwp3a (PWWP domain containing 3A, DNA repair factor): weight -1.11
- Irf4 (interferon regulatory factor 4): weight -1.11
- Irak1bp1 (interleukin-1 receptor-associated kinase 1 binding protein 1): weight -1.97
- Ppil3 (peptidylprolyl isomerase (cyclophilin)-like 3): weight -1.62
- Pax6 (paired box 6): weight -1.44
- Iars2 (isoleucine-tRNA synthetase 2, mitochondrial): weight -1.46
- Tob1 (transducer of ErbB-2.1): weight -3.12
- Kcnb1 (potassium voltage gated channel, Shab-related subfamily, member 1): weight -1.27
- Pgap4 (post-GPI attachment to proteins GalNAc transferase 4): weight -1.23
- Wnt2b (wingless-type MMTV integration siteWNT): weight -0.93
- Cbr4 (carbonyl reductase 4): weight -1.62
- Nsun6 (NOL1/NOP2/Sun domain family member 6): weight -1.18
- Sltm (SAFB-like, transcription modulator): weight -1.31
- Uqcc6 (ubiquinol-cytochrome c reductase complex assembly factor 6): weight -1.60
- Tmem192 (transmembrane protein 192): weight -1.74
- Zbed3 (zinc finger, BED type containing 3): weight -2.24
- Chka (choline kinase alpha): weight -1.47
- Cetn3 (centrin 3): weight -1.76
- Amz2 (archaelysin family metallopeptidase 2): weight -1.77
- L2hgdh (L-2-hydroxyglutarate dehydrogenase): weight -0.99
- Glrx5 (glutaredoxin 5): weight -1.55
- Ndufa8 (NADH:ubiquinone oxidoreductase subunit A8): weight -1.16
